CRCGN014_HEPG2_24H:L12
Homo sapiens, Harmonizome dataset Carcinogenome Chemical Perturbation Carcinogenicity Signatures

emodin 20.0 um perturbation at 24 h in HEPG2 (Carcinogenome)

Set type: small molecule perturbation
Association: gene-small molecule perturbation associations by differential expression of gene following small molecule perturbation
Measurement: gene expression by L1000 assay

Increased expression (53):
- MYLK (myosin light chain kinase)
- LCN2 (lipocalin 2)
- TXNRD1 (thioredoxin reductase 1)
- CBR1 (carbonyl reductase 1)
- ABCB6 (ATP binding cassette subfamily B member 6 (LAN blood group))
- GSTZ1 (glutathione S-transferase zeta 1)
- CYCS (cytochrome c, somatic)
- MAP7 (microtubule associated protein 7)
- MAMLD1 (mastermind like domain containing 1)
- HMOX1 (heme oxygenase 1)
- DCUN1D4 (defective in cullin neddylation 1 domain containing 4)
- ABHD4 (abhydrolase domain containing 4, N-acyl phospholipase B)
- CIAO3 (cytosolic iron-sulfur assembly component 3)
- ABL1 (ABL proto-oncogene 1, non-receptor tyrosine kinase)
- SUV39H1 (SUV39H1 histone lysine methyltransferase)
- GAA (alpha glucosidase)
- LSR (lipolysis stimulated lipoprotein receptor)
- HLA-DRA (major histocompatibility complex, class II, DR alpha)
- CHMP6 (charged multivesicular body protein 6)
- PPARG (peroxisome proliferator activated receptor gamma)
- NR3C1 (nuclear receptor subfamily 3 group C member 1)
- CCP110 (centriolar coiled-coil protein 110)
- E2F2 (E2F transcription factor 2)
- KIFBP (kinesin family binding protein)
- TIMP2 (TIMP metallopeptidase inhibitor 2)
- CCDC92 (coiled-coil domain containing 92)
- INPP4B (inositol polyphosphate-4-phosphatase type II B)
- ANKRD10 (ankyrin repeat domain 10)
- GNAI2 (G protein subunit alpha i2)
- CRISPLD2 (cysteine rich secretory protein LCCL domain containing 2)
- SLC25A46 (solute carrier family 25 member 46)
- KEAP1 (kelch like ECH associated protein 1)
- BLMH (bleomycin hydrolase)
- BACE2 (beta-secretase 2)
- SQSTM1 (sequestosome 1)
- EPHB2 (EPH receptor B2)
- BDH1 (3-hydroxybutyrate dehydrogenase 1)
- MTHFD2 (methylenetetrahydrofolate dehydrogenase (NADP+ dependent) 2, methenyltetrahydrofolate cyclohydrolase)
- MVP (major vault protein)
- RPS5 (ribosomal protein S5)
- STXBP2 (syntaxin binding protein 2)
- HERC6 (HECT and RLD domain containing E3 ubiquitin protein ligase family member 6)
- TRIM16 (tripartite motif containing 16)
- JADE2 (jade family PHD finger 2)
- CDPF1 (cysteine rich DPF motif domain containing 1)
- VAT1 (vesicle amine transport 1)
- JMJD1C (jumonji domain containing 1C)
- KLK11 (kallikrein related peptidase 11)
- TARS1 (threonyl-tRNA synthetase 1)
- CASC3 (CASC3 exon junction complex subunit)
- ATP6V1B2 (ATPase H+ transporting V1 subunit B2)
- SLC67A1 (solute carrier family 67 member 1)
- PSMB10 (proteasome 20S subunit beta 10)

Decreased expression (40):
LDHD DNM1L PCNA DNAJA3 ISOC1 LAP3 GNAS ST6GALNAC2 SLC7A5 IDH1 CCDC86 TLCD3A ELAC2 OXA1L PCCB NRIP1 CASP3 PLEKHJ1 FGFR4 MRPS2 PPOX TOMM34 ZMIZ1 NGRN MYL9
EGF IARS2 PKIG CROT ERBB2 SYNGAP1 RYR3 SOAT2 NAA15 ID2 ZDHHC6 SLC35F2 SLITRK3 CDKN2A PCDH17
